# GUSB

Organism: Homo sapiens
Source: Harmonizome dataset LINCS L1000 CMAP CRISPR Knockout Consensus Signatures
Set type: gene perturbation
Association: gene-gene associations by differential expression of gene A following perturbation of gene B
Measurement: gene expression by L1000 assay

glucuronidase, beta. This gene encodes a hydrolase that degrades glycosaminoglycans, including heparan sulfate, dermatan sulfate, and chondroitin-4,6-sulfate. The enzyme forms a homotetramer that is localized to the lysosome. Mutations in this gene result in mucopolysaccharidosis type VII. Alternative splicing results in multiple transcript variants. There are many pseudogenes of this locus in the human genome.[provided by RefSeq, May 2014] (NCBI Entrez Gene Database, 2990)

Increased expression (250):
CA2, PLCB1, IGFBP2, LYZ, LGALS13, PBX1, DCK, FCER1A, AKR1C3, CLCA1, LAMP5, FHL1, NRGN, RHOB, SLC26A3, TPBG, FABP1, HTRA1, SCAND1, CDCA4, GPM6A, POLE2, MNAT1, CXCL14, BSG,
ADI1, ENPP2, HSPA13, RPRD1A, PLEKHF2, BAX, C1orf115, NETO2, CSTA, PSMD10, TMSB15A, HSDL2, LMO3, TFF3, PRKACB, GPD1L, KRT20, PCP4, TSEN2, ZCCHC10, IFT57, MYBL1, CHP1, CES1, POLG2,
MYBPC1, LGALS1, ZSCAN31, CRIP2, TMT1A, RPL36, SPIN1, HOPX, MARCKSL1, HELLS, DEFA5, RB1, PPM1D, COPE, BEX1, CRBN, ASF1A, CKAP2, SDC2, CST3, CGRRF1, TIMM9, PTGER4, PRR5L, GSTM3,
SESN1, KLF4, FKTN, PDGFC, NFIB, CD36, MAP2K6, KIF20A, PSTPIP2, CNR1, TAGLN2, DCXR, SAXO6, LZTFL1, TIPRL, TAF9B, AQP4, BIRC5, PITX3, CPA3, NR1D2, PNMA2, H2AC25, TYROBP, PRKCA,
TGFBR2, ATP5MC2, TIA1, SELENBP1, RFK, MDFIC, PRPF4, NUDT11, PRMT1, DZIP1, DAZAP2, MAOA, CALR, PLEK, PIN1, MRTFB, HMGB3, ZBED8, WASF1, RNF138, CNOT8, GEMIN2, ACAA2, ARID4A, EIF5A,
APLP2, ALCAM, KLHL23, CLC, ADH5, VBP1, SULT1B1, RASGRP1, TTC33, HADHA, SMCHD1, CPNE1, PENK, COMMD8, TMEM260, PAQR3, RUBCNL, GLUL, ELANE, TFF1, VEGFD, CANX, PSIP1, B9D1, LCP1,
GLCE, TLR4, PADI2, SUB1, GOLPH3L, LMNB1, IDH2, VPS72, BAD, TLE4, LMO2, F2R, PCK1, ACAT2, AHCY, PFKL, CXADR, BANK1, TSPAN5, FCN1, CDC42EP3, PDE8A, MRPL39, SKP2, ZNF177,
PHACTR2, EMX2, FAM171A1, TMEM267, GALNT6, BLTP2, CCP110, RAD54B, SPART, OTULINL, ADORA2B, RNF130, LRRC40, CAAP1, MAT2B, ATG5, GGH, LSM3, MT1F, MEP1A, RAB40B, PIGN, CDKN3, COX16, AURKB,
CHST2, VRK1, RNASEH2A, CD302, ITGAE, XYLT1, ANKRD49, SPINK5, PCF11, CEACAM5, PPP1CB, HSBP1, FAM13B, KLHDC8A, SPATA7, TXNDC9, F8, AKAP7, PAX6, SPA17, CHKB, PDP1, RUVBL1, PIP5K1B, PPP1R13B,
ZNF443, BAZ1A, ACOX2, BAALC, CEP15, GAP43, TUBA1A, RNFT1, CHRDL1, GCA, PSMD5, ZNF184, TRMT13, MSMO1, GINS2, SEC23A, PRKAG1, ACYP2, OSBPL11, TSPAN13, NFASC, C10orf88, APPBP2, CEP43, NDUFA7

Decreased expression (250):
HSPA1A, COL11A1, ASPN, SFRP4, MXRA5, CYP1B1, CXCL8, PHLDA1, CD74, STC1, L1CAM, LRRFIP1, LUM, CTSK, CCN3, TNS3, AIM2, NCOR2, MET, ARPC1B, CDH1, COL9A2, OLFML2B, DDX42, TIMP3,
C1S, C1R, ANO1, SNAI2, PGGHG, EGFL6, VTCN1, JAG1, AZGP1, MOCOS, SULT1C2, GADD45A, CNPY3, NAV2, SLC2A1, COMP, AEBP1, PLA1A, COL5A2, COL10A1, DCHS1, ABCC10, LIF, KRT17, CXCL5,
CRISPLD2, SLC2A3, TLCD3A, APOBEC3B, HLA-DRB1, FBLN1, ST3GAL1, PACSIN2, TNFRSF10B, INHBA, BST2, PDGFRL, BHLHE41, COCH, ACOT9, C3, MMP7, CDKN1A, SH3TC1, RAI14, CLDN1, CSNK1E, ATF3, LGALS3BP, SERPINE1,
LAMC2, KLK10, AKR1B1, DCN, KRT14, SLC39A14, MMP1, APOD, IFI6, PLXNB2, CFB, PERP, DENND2D, PLXND1, IDO1, TAOK3, LAMB1, LAMB3, IGFBP6, FBXO2, IER5, TGFBI, GAS1, DDX21, ECM1,
TMEM255A, PTGES, CD59, SSPN, PFKP, SLC43A3, PFKFB3, SLC7A5, NAMPT, LRRC15, ST6GALNAC2, TMC6, NFE2L3, C11orf24, NFKBIE, MMP11, MB, FOSB, ITPR3, FMOD, TFPI2, CYB5R3, PDLIM4, LTBP2, TNFAIP3,
MAL, DIPK1A, NR4A2, PLXNC1, PLAU, CDK2AP1, CRISP3, RBPMS, CADM1, DNAJB2, GPRC5A, PIK3CD, SERPINB5, PKD2, SOX10, PLOD3, GALNT2, SERPING1, KRT81, MIA, VOPP1, SLC29A1, MMP13, HMOX1, ADD3,
TNC, LEF1, GSDME, ETV1, COL15A1, CYB5R1, SLPI, KYNU, KRT6A, CD55, RAB20, KLF6, PON2, RAB17, RAB38, BIK, SCPEP1, FAM50A, TUBA4A, TUBB2B, PUS7, SPEN, SERPINA5, HSPA6, CREB3L2,
TMPRSS4, MAP4K4, ASNS, BIRC3, MICALL2, PMEPA1, AQP3, RHBDF1, SPRED2, TM4SF1, HDLBP, COBL, PRDX4, RTP4, CD81, GAS2, DUSP5, PARP12, MICAL1, CHI3L2, KLHL21, ARHGEF2, YIPF3, FIS1, IL6R,
BRD4, MFAP5, TRIP6, GAL, ESYT1, KDELR3, SLC16A6, KCNK3, IGF1R, MPRIP, IL6, ADAM10, PEG10, MBL2, SLC75A1, PIEZO1, PDZRN3, EGR1, MXRA8, SPR, GPNMB, SLC20A1, MYO6, HLA-DQA1, MAFB,
CSGALNACT1, IRS1, CYP27B1, NBL1, MLXIP, RELB, SAT1, GBP2, TES, GRIA2, WFDC2, SARAF, TRIP12, KRT15, PHLDA2, NPC1, ISG15, SPATA20, ZFP36, SLC12A8, FHOD3, KLHDC10, BMP2, NGFR, CRIP1

Link: https://ncbi.nlm.nih.gov/gene/2990
